Organism: Homo sapiens
Source: Enrichr library LINCS L1000 Chem Pert
Set type: genes differentially expressed after treatment with a drug or compound
Resource: https://clue.io/

Up-regulated or higher (112):
- ABCC3 (ATP binding cassette subfamily C member 3)
- PPARG (peroxisome proliferator activated receptor gamma)
- TCP11L1 (t-complex 11 like 1)
- MAIP1 (matrix AAA peptidase interacting protein 1)
- FOXN3 (forkhead box N3)
- GTSE1 (G2 and S-phase expressed 1)
- PMM2 (phosphomannomutase 2)
- ASB4 (ankyrin repeat and SOCS box containing 4)
- GALR2 (galanin receptor 2)
- ELK4 (ETS transcription factor ELK4)
- CEP76 (centrosomal protein 76)
- PLCE1 (phospholipase C epsilon 1)
- ASRGL1 (asparaginase and isoaspartyl peptidase 1)
- DTL (denticleless E3 ubiquitin protein ligase adapter)
- IRS4 (insulin receptor substrate 4)
- TADA3 (transcriptional adaptor 3)
- EDA (ectodysplasin A)
- BMAL1 (basic helix-loop-helix ARNT like 1)
- ITSN1 (intersectin 1)
- CPD (carboxypeptidase D)
- PRKAG2 (protein kinase AMP-activated non-catalytic subunit gamma 2)
- CYP4A11 (cytochrome P450 family 4 subfamily A member 11)
- CYP2E1 (cytochrome P450 family 2 subfamily E member 1)
- ERGIC3 (ERGIC and golgi 3)
- CD81 (CD81 molecule)
- EPN2 (epsin 2)
- SORBS3 (sorbin and SH3 domain containing 3)
- TBC1D1 (TBC1 domain family member 1)
- ADH5 (alcohol dehydrogenase 5 (class III), chi polypeptide)
- AMZ2 (archaelysin family metallopeptidase 2)
- DRD2 (dopamine receptor D2)
- ACTL7A (actin like 7A)
- SNCA (synuclein alpha)
- PLS1 (plastin 1)
- ITSN2 (intersectin 2)
- AAMDC (adipogenesis associated Mth938 domain containing)
- C2CD5 (C2 calcium dependent domain containing 5)
- AKAP13 (A-kinase anchoring protein 13)
- ABR (ABR activator of RhoGEF and GTPase)
- CHD3 (chromodomain helicase DNA binding protein 3)
- THAP11 (THAP domain containing 11)
- COL8A2 (collagen type VIII alpha 2 chain)
- ADCY2 (adenylate cyclase 2)
- BRCA2 (BRCA2 DNA repair associated)
- DCAF10 (DDB1 and CUL4 associated factor 10)
- PAX4 (paired box 4)
- APOD (apolipoprotein D)
- MBNL2 (muscleblind like splicing regulator 2)
- DYNC1LI2 (dynein cytoplasmic 1 light intermediate chain 2)
- DSP (desmoplakin)
- CRTC3 (CREB regulated transcription coactivator 3)
- JUN (Jun proto-oncogene, AP-1 transcription factor subunit)
- ATG12 (autophagy related 12)
- CLN3 (CLN3 lysosomal/endosomal transmembrane protein, battenin)
- EPOR (erythropoietin receptor)
- CPA4 (carboxypeptidase A4)
- EBP (EBP cholestenol delta-isomerase)
- PKP3 (plakophilin 3)
- RRP8 (ribosomal RNA processing 8)
- ABCA1 (ATP binding cassette subfamily A member 1)
- ACSF2 (acyl-CoA synthetase family member 2)
- CRY2 (cryptochrome circadian regulator 2)
- GRID2 (glutamate ionotropic receptor delta type subunit 2)
- LIMCH1 (LIM and calponin homology domains 1)
- CENPN (centromere protein N)
- GNL3L (G protein nucleolar 3 like)
- BNC2 (basonuclin zinc finger protein 2)
- CYP2U1 (cytochrome P450 family 2 subfamily U member 1)
- C5 (complement C5)
- TRIM13 (tripartite motif containing 13)
- APOC4 (apolipoprotein C4)
- C2CD2L (C2CD2 like)
- DKK3 (dickkopf Wnt signaling pathway inhibitor 3)
- CBLL1 (Cbl proto-oncogene like 1)
- ARAP2 (ArfGAP with RhoGAP domain, ankyrin repeat and PH domain 2)
- CACNB2 (calcium voltage-gated channel auxiliary subunit beta 2)
- ASGR2 (asialoglycoprotein receptor 2)
- ANP32A (acidic nuclear phosphoprotein 32 family member A)
- CRTC1 (CREB regulated transcription coactivator 1)
- ADIPOR1 (adiponectin receptor 1)
- CDHR1 (cadherin related family member 1)
- CCDC144A (coiled-coil domain containing 144A)
- CNGB1 (cyclic nucleotide gated channel subunit beta 1)
- SMC1A (structural maintenance of chromosomes 1A)
- ICAM3 (intercellular adhesion molecule 3)
- CYP2W1 (cytochrome P450 family 2 subfamily W member 1)
- PCDH7 (protocadherin 7)
- FLNA (filamin A)
- PROS1 (protein S)
- BTF3P11 (basic transcription factor 3 pseudogene 11)
- COX8A (cytochrome c oxidase subunit 8A)
- ERLIN1 (ER lipid raft associated 1)
- MNAT1 (MNAT1 component of CDK activating kinase)
- TCTA (T cell leukemia translocation altered)
- CDH3 (cadherin 3)
- CLDND1 (claudin domain containing 1)
- HEMK1 (HemK methyltransferase 1, mitochondrial release factors N(5)-glutamine)
- CCL25 (C-C motif chemokine ligand 25)
- ATP6V0E1 (ATPase H+ transporting V0 subunit e1)
- CASKIN2 (CASK interacting protein 2)
- ASCL1 (achaete-scute family bHLH transcription factor 1)
- DYNC2LI1 (dynein cytoplasmic 2 light intermediate chain 1)
- SDHAF3 (succinate dehydrogenase complex assembly factor 3)
- FRY (FRY microtubule binding protein)
- MPC2 (mitochondrial pyruvate carrier 2)
- EP300 (EP300 lysine acetyltransferase)
- SLC27A3 (solute carrier family 27 member 3)
- DUSP22 (dual specificity phosphatase 22)
- PTK2B (protein tyrosine kinase 2 beta)
- NOP14-AS1 (NOP14 antisense RNA 1)
- GOLGA1 (golgin A1)
- USP14 (ubiquitin specific peptidase 14)

Down-regulated or lower (133):
- ACRV1 (acrosomal vesicle protein 1)
- ACTR5 (actin related protein 5)
- ADAM5 (ADAM metallopeptidase domain 5 (pseudogene))
- ADAMTS7 (ADAM metallopeptidase with thrombospondin type 1 motif 7)
- ADCY1 (adenylate cyclase 1)
- ADGRA2 (adhesion G protein-coupled receptor A2)
- ADRB2 (adrenoceptor beta 2)
- ADSS2 (adenylosuccinate synthase 2)
- ALAD (aminolevulinate dehydratase)
- AMH (anti-Mullerian hormone)
- ANK2 (ankyrin 2)
- ANKRD36BP2 (ankyrin repeat domain 36B pseudogene 2)
- ANO10 (anoctamin 10)
- ANXA2 (annexin A2)
- ANXA3 (annexin A3)
- APAF1 (apoptotic peptidase activating factor 1)
- ARHGAP26 (Rho GTPase activating protein 26)
- ARHGAP28 (Rho GTPase activating protein 28)
- ARL1 (ARF like GTPase 1)
- ASB1 (ankyrin repeat and SOCS box containing 1)
- ASTN1 (astrotactin 1)
- ASXL1 (ASXL transcriptional regulator 1)
- ATP5MJ (ATP synthase membrane subunit j)
- ATP6V1D (ATPase H+ transporting V1 subunit D)
- AURKA (aurora kinase A)
- B3GAT3 (beta-1,3-glucuronyltransferase 3)
- BACH1 (BTB domain and CNC homolog 1)
- BATF (basic leucine zipper ATF-like transcription factor)
- BCL6 (BCL6 transcription repressor)
- BTN3A1 (butyrophilin subfamily 3 member A1)
- CA12 (carbonic anhydrase 12)
- CACNA1I (calcium voltage-gated channel subunit alpha1 I)
- CALU (calumenin)
- CAPRIN2 (caprin family member 2)
- CD47 (CD47 molecule)
- CD84 (CD84 molecule)
- CD86 (CD86 molecule)
- CDC14A (cell division cycle 14A)
- CDC16 (cell division cycle 16)
- CDH18 (cadherin 18)
- CDK2 (cyclin dependent kinase 2)
- CDKL5 (cyclin dependent kinase like 5)
- CENPE (centromere protein E)
- CHD8 (chromodomain helicase DNA binding protein 8)
- CLCN7 (Cl-/H+ antiporter 7)
- CLTA (clathrin light chain A)
- CNOT4 (CCR4-NOT transcription complex subunit 4)
- CNPY2 (canopy FGF signaling regulator 2)
- CNTLN (centlein)
- COL4A6 (collagen type IV alpha 6 chain)
- COL5A1 (collagen type V alpha 1 chain)
- CRK (CRK proto-oncogene, adaptor protein)
- CXCR3 (C-X-C motif chemokine receptor 3)
- DAXX (death domain associated protein)
- DBN1 (drebrin 1)
- DCAKD (dephospho-CoA kinase domain containing)
- DDOST (dolichyl-diphosphooligosaccharide--protein glycosyltransferase non-catalytic subunit)
- DDR1 (discoidin domain receptor tyrosine kinase 1)
- DHRS11 (dehydrogenase/reductase 11)
- DLX4 (distal-less homeobox 4)
- DNAJC9 (DnaJ heat shock protein family (Hsp40) member C9)
- EED (embryonic ectoderm development)
- EGFL6 (EGF like domain multiple 6)
- ELMO1 (engulfment and cell motility 1)
- ELOVL5 (ELOVL fatty acid elongase 5)
- ENOPH1 (enolase-phosphatase 1)
- FBXW4P1 (F-box and WD repeat domain containing 4 pseudogene 1)
- FERMT2 (FERM domain containing kindlin 2)
- FGF18 (fibroblast growth factor 18)
- FGFR2 (fibroblast growth factor receptor 2)
- FOLH1 (folate hydrolase 1)
- FRAT1 (FRAT regulator of Wnt signaling pathway 1)
- FRAT2 (FRAT regulator of Wnt signaling pathway 2)
- FUBP1 (far upstream element binding protein 1)
- FXYD3 (FXYD domain containing ion transport regulator 3)
- GAS7 (growth arrest specific 7)
- GATA3 (GATA binding protein 3)
- GCNT3 (glucosaminyl (N-acetyl) transferase 3, mucin type)
- GFI1B (growth factor independent 1B transcriptional repressor)
- GMNN (geminin DNA replication inhibitor)
- GNAS (GNAS complex locus)
- GPX7 (glutathione peroxidase 7)
- GUCA2B (guanylate cyclase activator 2B)
- GUCY1A2 (guanylate cyclase 1 soluble subunit alpha 2)
- H2AC8 (H2A clustered histone 8)
- HAMP (hepcidin antimicrobial peptide)
- HCG4B (HLA complex group 4B)
- HCN2 (hyperpolarization activated cyclic nucleotide gated potassium and sodium channel 2)
- HROB (homologous recombination factor with OB-fold)
- IRF5 (interferon regulatory factor 5)
- JMJD6 (jumonji domain containing 6, arginine demethylase and lysine hydroxylase)
- KIAA0509
- KIF14 (kinesin family member 14)
- LAGE3 (L antigen family member 3)
- LAMB4 (laminin subunit beta 4)
- LDAH (lipid droplet associated hydrolase)
- LILRB3 (leukocyte immunoglobulin like receptor B3)
- MTA1 (metastasis associated 1)
- MTCL1 (microtubule crosslinking factor 1)
- MYL9 (myosin light chain 9)
- NENF (neudesin neurotrophic factor)
- NOP14-AS1 (NOP14 antisense RNA 1)
- NOS3 (nitric oxide synthase 3)
- NOTCH1 (notch receptor 1)
- NR1H2 (nuclear receptor subfamily 1 group H member 2)
- NTRK2 (neurotrophic receptor tyrosine kinase 2)
- NUP133 (nucleoporin 133)
- OPRM1 (opioid receptor mu 1)
- OXCT1 (3-oxoacid CoA-transferase 1)
- PCMT1 (protein-L-isoaspartate (D-aspartate) O-methyltransferase)
- PLCB3 (phospholipase C beta 3)
- PRKCD (protein kinase C delta)
- PRLH (prolactin releasing hormone)
- RAB31 (RAB31, member RAS oncogene family)
- RAI14 (retinoic acid induced 14)
- RPN1 (ribophorin I)
- RREB1 (ras responsive element binding protein 1)
- RTL10 (retrotransposon Gag like 10)
- SLC1A1 (solute carrier family 1 member 1)
- SLC26A1 (solute carrier family 26 member 1)
- SLC37A4 (solute carrier family 37 member 4)
- SMC4 (structural maintenance of chromosomes 4)
- ST8SIA3 (ST8 alpha-N-acetyl-neuraminide alpha-2,8-sialyltransferase 3)
- STAT5B (signal transducer and activator of transcription 5B)
- TFDP1 (transcription factor Dp-1)
- TGFBR2 (transforming growth factor beta receptor 2)
- TIMM17B (translocase of inner mitochondrial membrane 17B)
- TMT1A (thiol methyltransferase 1A)
- TOR1A (torsin family 1 member A)
- TXNL4B (thioredoxin like 4B)
- YRDC (yrdC N6-threonylcarbamoyltransferase domain containing)
- ZNF862 (zinc finger protein 862)
- ZNF91 (zinc finger protein 91)

Gene list: CPC006 HT29 24H-valdecoxib-177.6
